# CPC002 VCAP 6H-sq 22536-10.0

Organism: Homo sapiens
Source: Enrichr library LINCS L1000 Chem Pert
Set type: genes differentially expressed after treatment with a drug or compound
Resource: https://clue.io/

Up-regulated or higher (30):
- ADCK2 (aarF domain containing kinase 2)
- AKR1C3 (aldo-keto reductase family 1 member C3)
- AKTIP (AKT interacting protein)
- ALDH1A2 (aldehyde dehydrogenase 1 family member A2)
- CAPRIN1 (cell cycle associated protein 1)
- CLCNKB (chloride voltage-gated channel Kb)
- DTNA (dystrobrevin alpha)
- EIF5A (eukaryotic translation initiation factor 5A)
- EPS8L1 (EPS8 signaling adaptor L1)
- FKBP1A (FKBP prolyl isomerase 1A)
- GINS3 (GINS complex subunit 3)
- HAVCR1 (hepatitis A virus cellular receptor 1)
- HSP90B1 (heat shock protein 90 beta family member 1)
- KDM4A (lysine demethylase 4A)
- LDHC (lactate dehydrogenase C)
- MRPL15 (mitochondrial ribosomal protein L15)
- NFIB (nuclear factor I B)
- NPHP4 (nephrocystin 4)
- NPR2 (natriuretic peptide receptor 2)
- NUBP2 (NUBP iron-sulfur cluster assembly factor 2, cytosolic)
- PPP2R5D (protein phosphatase 2 regulatory subunit B'delta)
- RASA1 (RAS p21 protein activator 1)
- SNHG20 (small nucleolar RNA host gene 20)
- TRAM2 (translocation associated membrane protein 2)
- ZNF783 (zinc finger protein 783)
- ZNF787 (zinc finger protein 787)
- ZNF79 (zinc finger protein 79)
- ZNHIT2 (zinc finger HIT-type containing 2)
- ZNHIT3 (zinc finger HIT-type containing 3)
- ZNHIT6 (zinc finger HIT-type containing 6)

Down-regulated or lower (26):
AKAP13, ANXA11, APOC4, APOD, ARL3, ASGR2, ASH1L, B9D2, BLCAP, BOLA1, BRCA2, CDC14A, CDK2, CROCC, CTNNA1, DNAJC6, DNAJC9, EML3, HNRNPH2, KLF3-AS1, KRT31, PTGDR, RAB27A, RAB31, RAP1GAP,
RETREG2
